CPC006 OV7 6H-mln4924-11.1
Homo sapiens, Enrichr library LINCS L1000 Chem Pert

Set type: genes differentially expressed after treatment with a drug or compound
Resource: https://clue.io/

Up-regulated or higher (108):
ABCA3, ALOX5, ANKRD12, AP1S2, AP3S2, APEH, ARFIP2, ARG1, ARID1A, ATP13A1, ATP2B1, ATP6V0A2, BBIP1, BTBD3, CADM1, CASKIN2, CCDC81, CCHCR1, CD81, CDC14A, CDC27, CDK13, CLCNKB, CLN3, CTBP2,
CYTH1, DCSTAMP, DDR1, DEFB1, DICER1, DKK3, DLG1, DMWD, DTNA, EP300, FAT1, GABBR1, GADD45B, GALR2, GFAP, GRN, HAVCR1, HAX1, HBB, HEBP1, HLF, HLTF, HOXB8, HTR2C, HTR3A,
HTRA1, IGFBP1, IGHM, IL11RA, IL12A, IL27RA, INPP5B, IQCH, IRF5, IRF7, ITCH, ITGA8, KCNA2, KCND3, KCNQ1DN, KLHL26, KLK13, KRT84, LSM14A, LYST, MAP2K2, MAP4K1, NEU2, NEUROD6, NOX1,
NPAS1, NPHS1, NPM1, NPR2, NPY, NRIP2, NRIP3, OPLAH, PLEKHH3, PLS1, POLD4, PPIB, PPIC, PPID, PPP1CB, PRAMEF11, PRAMEF12, PREPL, PTPN13, PTPRC, RAD51C, RPL18, SIRT3, TBC1D1, TBC1D9,
TCF3, TEAD3, TG, TGM3, XK, ZC3H7B, ZFAND5, ZNF329

Down-regulated or lower (64):
ACSBG1, AICDA, AKAP13, AP1M2, APOC4, APOD, AQP1, ARFGAP1, ARHGAP11A, ARID5B, ASGR2, ASH1L, ASMT, ATP6V0A2, ATRX, ATXN7L1, BAZ2A, BCAT1, BGN, BLOC1S1, BOLA1, BRCA2, C6orf62, CASP6, CD84,
CD86, CENPN, CEP83, CIB2, CINP, CLDN7, CNTFR, CYP2A7, DDR1, DICER1, DSG2, EDNRB, EHD1, EPHA7, ERBB3, FDFT1, FERMT2, FHL1, GNL3L, HESX1, ID4, IL13RA1, LINC01565, MVB12B, NR1I2,
NUP210, PPP2R5A, RAB27A, RBM48, RBM6, SEMA3B, SKIC2, SNX6, TASOR2, TWF2, VIPAS39, WASF3, ZC2HC1C, ZNF79
